Silenced gene: INSM2
Species: Homo sapiens
Database: CM4AI KOLF21J CRISPRi Gene Perturbation Atlas, Harmonizome

Up-regulated genes (225):
AANAT ABCA10 ACP7 ADAM2 ADAM7 ADGRA1 ADGRE1 ADRA1B ALPG ANKRD55 APOL4 ARHGAP20 ARHGAP36 BCAS1 BHMT BMP7 BPIFC BRDT BTK C1GALT1C1L CA5A CABCOCO1 CACNA1F CACNA1S CACNA2D4
CALML6 CD79A CELF1 CFAP97D2 CHAD CHRNB3 CHRNB4 CLEC4A CNTF COL22A1 CPED1 CRYBB2 CSDC2 CTSF CTXND1 CX3CL1 CXCL2 CYP4B1 DBH DDX53 DEFB134 DHX15 DLX4 DNAAF1 DNAJC22
DNAJC5G DRD4 DRICH1 EFCAB3 EFEMP1 EIF2AK4 ELAVL4 ELF4 ENTHD1 ERFE EVPL FABP12 FAIM2 FAM107A FAM216B FLACC1 FNDC11 FPR2 FXYD3 GAD2 GDNF GH2 GLIPR1L2 GMCL2 GOLGA8K
GOLGA8T GPD1 GPR12 GPR83 GRM7 GVQW3 H1-6 H4C1 HAO2 HAPLN2 HCRTR2 HCST HMMR HMSD HNF1A HPCA HTR4 IBA57 IGFL2 IRGM ISLR2 KCNC2 KCNK7 KCNS1 KCTD4
KDF1 KLF1 KLHL33 KLK2 L3MBTL3 LCN15 LCT LDHAL6A LOC124900192 LORICRIN LRCOL1 LRRIQ4 LRTM2 MAGEC3 MB MCF2L2 MMRN2 MORC1 MS4A13 MT1HL1 NADK NELL1 NPHP1 NPIPA3 NR0B1
NR4A3 NR5A1 NT5DC4 NXPH4 ODAPH OLAH OR2AG1 OR2J3 OR6B1 OR8D4 PAK5 PARP16 PCARE PCF11 PCSK1 PDC PDYN PGAM4 PGM3 PHC3 PIRT PKD2L1 PNPLA1 PNPLA2 PNRC2
PROS1 PRR20G PRSS21 PSD2 PSORS1C2 PTGER2 PTPN7 PTPRQ RASSF10 RBBP8NL RBPMS RHAG RHEB RIC8A ROPN1L RUFY4 SAG SAMD5 SCGB3A1 SCO1 SCRN3 SELPLG SEPTIN5 SERPIND1 SHE
SLC16A10 SLC17A1 SLC22A6 SLC26A9 SLC2A7 SLC36A2 SLC45A2 SNAP29 SOX14 SOX4 SPATA31G1 SPATA31H1 SPINK6 SPMIP9 SPON2 SPRR2F SPTBN5 SRD5A1 SRSF10 SSUH2 ST6GALNAC2 STRBP SYNC TBPL2 TBX15
TCF21 TEX19 TEX52 TGM5 THSD8 TIE1 TIGD3 TIMD4 TMC4 TMEM176B TMEM236 TMEM278 TMPPE TPH1 TRIML2 TTYH3 UFSP1 UTF1 VRK2 WAC WDR87 WFDC10A ZC2HC1A ZFP28 ZGPAT
